Gene set: CPC003 HA1E 24H-tc 2559 difumarate-10.0
Species: Homo sapiens
Database: Enrichr library LINCS L1000 Chem Pert
Set type: genes differentially expressed after treatment with a drug or compound
Resource: https://clue.io/

Up-regulated or higher (92):
- P2RY13 (purinergic receptor P2Y13)
- MEAK7 (MTOR associated protein MEAK7)
- WASHC4 (WASH complex subunit 4)
- PATJ (PATJ crumbs cell polarity complex component)
- BCAR3 (BCAR3 adaptor protein, NSP family member)
- PCNA (proliferating cell nuclear antigen)
- BRD3OS (BRD3 opposite strand)
- PHC1 (polyhomeotic homolog 1)
- IL22RA1 (interleukin 22 receptor subunit alpha 1)
- ZNF10 (zinc finger protein 10)
- H2BC8 (H2B clustered histone 8)
- TM4SF1 (transmembrane 4 L six family member 1)
- PLXNB2 (plexin B2)
- NRP1 (neuropilin 1)
- INO80B (INO80 complex subunit B)
- BMAL1 (basic helix-loop-helix ARNT like 1)
- NEMP1 (nuclear envelope integral membrane protein 1)
- IGF1R (insulin like growth factor 1 receptor)
- LETM1 (leucine zipper and EF-hand containing transmembrane protein 1)
- KCNF1 (potassium voltage-gated channel modifier subfamily F member 1)
- ALG12 (ALG12 alpha-1,6-mannosyltransferase)
- LRTM1 (leucine rich repeat transmembrane protein 1)
- NRXN2 (neurexin 2)
- HSPG2 (heparan sulfate proteoglycan 2)
- NTRK2 (neurotrophic receptor tyrosine kinase 2)
- SEC63 (SEC63 protein translocation regulator)
- KLHL26 (kelch like family member 26)
- MAPK14 (mitogen-activated protein kinase 14)
- LMX1B (LIM homeobox transcription factor 1 beta)
- DLEC1 (DLEC1 cilia and flagella associated protein)
- OSBPL7 (oxysterol binding protein like 7)
- PSMD10 (proteasome 26S subunit, non-ATPase 10)
- KIAA0894
- ACTL7A (actin like 7A)
- PRPF18 (pre-mRNA processing factor 18)
- AOX1 (aldehyde oxidase 1)
- PTMA (prothymosin alpha)
- HUS1 (HUS1 checkpoint clamp component)
- SNX11 (sorting nexin 11)
- KIAA0319 (KIAA0319)
- NR3C1 (nuclear receptor subfamily 3 group C member 1)
- NR4A2 (nuclear receptor subfamily 4 group A member 2)
- ETF1 (eukaryotic translation termination factor 1)
- NPRL3 (NPR3 like, GATOR1 complex subunit)
- ASPN (asporin)
- NPM1 (nucleophosmin 1)
- PMP22 (peripheral myelin protein 22)
- NUP210 (nucleoporin 210)
- KCNJ13 (potassium inwardly rectifying channel subfamily J member 13)
- MOG (myelin oligodendrocyte glycoprotein)
- IER3IP1 (immediate early response 3 interacting protein 1)
- MPP3 (MAGUK p55 scaffold protein 3)
- LHX1 (LIM homeobox 1)
- TIMP3 (TIMP metallopeptidase inhibitor 3)
- IDS (iduronate 2-sulfatase)
- CYP2E1 (cytochrome P450 family 2 subfamily E member 1)
- PPP6R1 (protein phosphatase 6 regulatory subunit 1)
- DPF2 (double PHD fingers 2)
- GAPDH (glyceraldehyde-3-phosphate dehydrogenase)
- RRAGA (Ras related GTP binding A)
- POU4F2 (POU class 4 homeobox 2)
- MARS1 (methionyl-tRNA synthetase 1)
- NPM3 (nucleophosmin/nucleoplasmin 3)
- TAPBPL (TAP binding protein like)
- IGHMBP2 (immunoglobulin mu DNA binding protein 2)
- KDM4A (lysine demethylase 4A)
- KIF22 (kinesin family member 22)
- YME1L1 (YME1 like 1 ATPase)
- TBX10 (T-box transcription factor 10)
- SPICE1 (spindle and centriole associated protein 1)
- IFT81 (intraflagellar transport 81)
- KHDRBS3 (KH RNA binding domain containing, signal transduction associated 3)
- FOXM1 (forkhead box M1)
- NPTN (neuroplastin)
- DNMT1 (DNA methyltransferase 1)
- RBKS (ribokinase)
- NPBWR2 (neuropeptides B and W receptor 2)
- ITGA2B (integrin subunit alpha 2b)
- NRIP3 (nuclear receptor interacting protein 3)
- HUNK (hormonally up-regulated Neu-associated kinase)
- ARSD (arylsulfatase D)
- SIGLEC8 (sialic acid binding Ig like lectin 8)
- PDE4DIP (phosphodiesterase 4D interacting protein)
- MAB21L1 (mab-21 like 1)
- LIMCH1 (LIM and calponin homology domains 1)
- IL16 (interleukin 16)
- TJAP1 (tight junction associated protein 1)
- ITGA4 (integrin subunit alpha 4)
- GNAT1 (G protein subunit alpha transducin 1)
- ARID4B (AT-rich interaction domain 4B)
- SYNRG (synergin gamma)
- SYTL2 (synaptotagmin like 2)

Down-regulated or lower (32):
ADM, ADSS2, ARHGAP25, ARL3, ASMTL-AS1, ATPAF2, BABAM2, BAX, CACFD1, CAPZB, CEBPE, CEP97, CHL1, COL8A1, CRYZ, DIAPH2-AS1, DNAJC4, DPYD, DSCR4, EGFR, GTF2E2, HCG4B, HHEX, PPP1R17, PRB1,
PSMC6, PVRIG, SBSPON, SGCB, ZNF148, ZNF862, ZNF91
